Organism: Homo sapiens
Source: Enrichr library LINCS L1000 Chem Pert Consensus Sigs
Set type: genes differentially expressed after treatment with a drug or compound
Resource: https://maayanlab.cloud/sigcom-lincs/#/Download

Up-regulated or higher (247):
ST6GAL1, RTN2, RAD23B, MN1, FXYD2, SLC3A1, KCNS3, CYB5A, ITGA5, CHMP4A, KDM3B, NNMT, ASS1, KRAS, MKNK1, DPP4, RTN1, GSDME, PIEZO1, MT1X, VAMP1, GLRX, CIAPIN1, CSTA, CEBPD,
CLEC5A, GRIA2, JADE2, CA12, PRUNE2, HACD1, WASF1, BCL2L2, CEP170B, SALL1, TMEM35A, MAOB, MSRB1, TSC22D3, NRGN, FRY, UQCRFS1, SPTSSA, ACAA2, IRS2, EPHX1, DAZAP2, GSTA1, EIF4G1, MPZL2,
HOMER3, PRCP, FKBP5, P3H2, CSNK1D, PITX1, YBX3, POSTN, RGS2, IPO13, PDZK1IP1, CRYM, IL7R, IMPA2, STK26, YWHAH, NR1H2, DEPP1, SMAD7, CTNND1, ENO2, ENDOD1, NUDT3, EIF5A, TGFB1,
EMP3, NDRG2, MS4A3, CRIP1, S100A9, ORC1, LTF, AGT, GALNT14, LPAR6, RNPEP, CP, FGB, MAOA, KRT14, AGPS, TRIB3, ARHGAP44, RETREG1, NVL, SIK1, PER1, WFDC2, TGM2, SYBU,
PRKAR2B, ACAT1, AZGP1, SLC4A4, GLUL, PSD3, CRYBG1, S100A8, APLP2, F13A1, BUB1B, ZBTB16, HSPB1, MAP3K7CL, KRT6A, KMO, COG7, MT1E, SELENBP1, CDH6, C1RL, SGK1, NNT, FBXO28, BHMT2,
CX3CL1, CARD10, NCAPD2, KBTBD11, SIRPA, CA11, SORBS2, KRT15, SHMT1, TNFRSF1A, IL13RA1, GPRC5C, LILRA2, UGP2, KLF9, LOX, PRKCA, TRIB2, C1R, SLPI, CES2, CPM, SCNN1A, C3, HLA-DQA1,
HPN, FAM13A, BAG3, ACO1, PLA2G2A, DPYD, JCHAIN, KANK1, TRIP6, CRYAB, NMU, TBC1D9, PMM2, MAVS, CDC37L1, MEIS2, A2M, COL6A2, SORBS1, PIK3R1, BID, CAPN2, TNFSF10, EXT1, ADIPOR2,
EFNA1, DIXDC1, HDHD3, POLR2E, TLK2, SMAD4, LGALS2, REG1A, PLK2, ALDH3A2, SOD2, SUPV3L1, DNM1L, AQP3, GADD45B, PRR15L, INPP5A, FGG, ZNF318, MLF2, BPIFA1, ANPEP, STK39, SLC11A2, SNX13,
LYZ, GABARAPL1, MT1M, RHOB, RXRA, CDS2, OSMR, EML3, CD9, NOX4, COXFA4L2, STUB1, ACVR1B, FOSL2, PLCB1, CKB, HYOU1, COCH, NFKBIA, CFB, CFD, WDR7, ADCY9, PHB2, CITED2,
FN1, SERPINA3, RNH1, RCAN2, NDRG1, SLC27A3, ACSL1, CCL20, PPP2R3A, ITGA8, SSBP2, ENC1, PDZK1, DCLK1, CASP10, NEO1, TACSTD2, HLA-DMA, CDK19, SLC6A8, COL4A5, NHERF1

Down-regulated or lower (246):
ABCG1, ACKR3, ACOT9, ACTA2, ADIRF, AHCY, ALCAM, ALDH1A3, ANO1, ANXA3, ANXA5, ANXA6, APOD, ASCL1, ATP5F1E, ATP6V1D, ATP8B1, BAG2, BCL2A1, BTG3, C1QTNF3, CALML3, CBX1, CCDC86, CD200,
CD300A, CD59, CD83, CDC45, CDH17, CEACAM5, CEACAM6, CETN3, CGA, CHAC1, CLEC2B, CLGN, CLU, COL10A1, COMP, COTL1, COX5A, CREB3L1, CREM, CRK, CST1, CTSK, CXADR, CXCL12, CXCL14,
CXCL3, CXCL8, DDB2, DECR1, DIP2A, DKK1, DKK2, DPYSL3, EFHC1, EFHD1, EGR2, EIF1AY, ENOPH1, ENPP1, ENTPD1, ERAP2, ERG28, FABP4, FABP5, FAM162A, FBLN5, FBN1, FBXL12, FBXW12, FERMT1,
FGFR1, FKBP14, FST, G0S2, GAA, GDF15, GEM, GGCT, GPM6B, GPX2, GRP, GSTA4, GSTM3, GSTP1, GTF2H3, HAUS2, HELLS, HEPH, HERC5, HLTF, HMGCS2, HOMER1, HPGD, IER3, IER5,
IFI27, IFI44, IFI44L, IFI6, IFIT1, IFIT3, IFT27, IGF1, IGFBP3, IGFBP4, IL13RA2, IL1B, INHBB, INSIG1, ISG15, ISLR, JAM2, JAM3, KDM5D, KLF5, LAGE3, LAMC2, LAMP5, LHFPL6, LONP2,
LPXN, LRRFIP1, LSM5, LTBP1, LTBP2, LYPLA1, MAB21L2, MAGEA3, MAGEA6, MAGED2, MAP7, MARCKS, MBOAT2, MCUR1, MFAP2, MICAL2, MID1, MLF1, MMP12, MSMO1, MSX1, MX1, MXRA5, MYBPC1, MYCL,
MYL6B, NAP1L1, NDN, NEBL, NME7, NOLC1, NT5C2, NT5E, NTRK2, OAS1, PAN2, PDZRN3, PEBP1, PHLDA1, PKIA, PLAT, PLS3, PODXL, POGLUT2, POPDC3, PPA1, PRELP, PROM1, PRR7, PRRX1,
PTGS2, PTHLH, PTPRN2, RAMP1, RAP1GAP, RASL11B, RASSF2, RBP1, RCN3, RGS1, RGS10, RPL26L1, RPS4Y1, RSAD2, RUFY3, SCD, SFRP4, SIM2, SKP1, SLC12A2, SLC1A4, SLC2A10, SMARCA1, SORD, SP110,
SPARCL1, SPATS2L, SPINK1, SPN, SPRY2, SQLE, SRC, SRPX, STK10, STN1, STX1A, SYT17, TAF10, TAOK1, TCF7, TENT5A, TESC, TFF1, TFF2, TFF3, TGFBR2, THBS4, THYN1, TNFRSF10B, TOB1,
TOX3, TPD52, TRIM8, TRIT1, TSPAN3, TSPAN4, TSPAN5, TSPYL5, TUBB2B, UCHL3, UCP2, VPS28, WASHC3, WIF1, WIPI1, ZC2HC1A, ZDHHC14, ZFP36L1, ZMAT3, ZNF160, ZNF721

Set: Hydrocortisone-Acetate
